Gene list: hymecromone-3383
Species: Homo sapiens
Database: Harmonizome dataset CMAP Signatures of Differentially Expressed Genes for Small Molecules
Set type: small molecule perturbation
Association: gene-small molecule associations by differential expression of gene following small molecule perturbation
Measurement: gene expression by microarray

Increased expression (98):
MRPL41, ZC3H13, KRT23, DGCR8, XIAP, SMPD1, POU2F2, IFIT1, AP4S1, RPL3L, PFKFB2, LIMCH1, PKP2, NRL, IL1B, TGM2, NOX5, MMP11, NR4A1, NUP188, FRZB, GPR39, KCNMA1, FGF16, CLCN1,
PTPN12, HPR, GK, SOX10, KRT16, TRIB2, GAS2L1, CLDN16, HROB, B3GNT4, ABCC3, TECPR2, MCL1, GSN, RHAG, ATP10A, FSTL1, GYG2, AKAP8L, GAD1, CFAP70, GPR37L1, PTAFR, MAPK14, PKD1,
PARD6B, TPP1, SIRT4, SLC4A4, GRM1, LENEP, HCG26, IRF4, ABCB4, ANGPTL2, EDA, CD8A, UMOD, SRSF7, KIR2DL1, NR3C1, FYN, KCNH6, ZER1, KLHL25, ITIH2, CCN2, CASP2, NR1I3, ALCAM,
ATP2B4, CELA3B, ASMT, PEX3, TUBB7P, SIGLEC8, ADRA1B, CORT, PCM1, ZZEF1, AKT2, FLJ11292, CYP2A7, MST1, FBXW10B, CDA, ALK, ATP10B, LTBP2, HSF1, SLIT1, PDIA2, CEP295

Decreased expression (96):
ABCB8, AGO1, ALOX12P2, AP1S1, APOLD1, ARHGDIB, ARMCX2, ARPIN, ASIC1, ASIC3, ATF7IP2, AUTS2, B3GNT3, BGLAP, BHLHE41, BMP15, C8ORF60, CAMK1D, CAMTA2, CDK18, CDKN2D, CLCN2, CLIP4, CPA4, CPSF7,
CTRL, DDIT3, DHX35, DNAJA4, DUSP13B, ETAA1, FAM184A, FGD1, FGF23, FLJ11710, GABRB2, H2BC4, HDAC11, HDAC7, HERC5, HOXA4, HOXB2, IL22, KCTD17, KLRG1, LINC00597, LOC390998, LRFN3, LYRM9, MICAL3,
MMP15, MUL1, NLRX1, OPA3, OR1D2, PCDHA6, PDE6B, PGBD5, PHF14, PLTP, PLXNB3, PMCHL1, PODXL, PPP2R3B, PRSS53, RAB40AL, RNF2, RNF39, RPL23AP32, RSPH14, SCAI, SCN1B, SEMA7A, SERGEF, SH2B3,
SLC26A2, SLC2A11, SLC5A5, SLC67A1-AS, SMG1, SUZ12P1, TAB1, TBC1D2, TBKBP1, TCTN1, TEP1, TLN1, TMEM242, TNRC6B, USB1, VEGFB, WDR76, ZNF250, ZNF286A, ZNF37BP, ZNF721
